Organism: Homo sapiens
Source: Enrichr library L1000 Kinase and GPCR Perturbations
Set type: genes differentially expressed after knockdown, knockout, mutation or overexpression of the named gene
Resource: https://clue.io/

Up-regulated or higher (300):
AAK1, ACOT11, ACOXL, ADAM22, ADRA1A, AGBL3, ALPI, ALX4, ANKEF1, ANKS1B, AOC2, ARHGEF11, ARHGEF15, ARMC7, ASIC3, ATP1B4, ATP2B3, AUNIP, BACE2, BBIP1, BMP6, BMP8A, BUD31, C22orf46P, C5AR2,
CABP2, CALCR, CAPN10, CAPN11, CASR, CCAR2, CCDC22, CCDC30, CCDC7, CCL24, CCP110, CDC25C, CDH20, CDK16, CDKL1, CEP250, CEP63, CFAP43, CFAP74, CHRNA4, CLCN5, CMKLR2, CNOT9, COL4A3, COL4A4,
COPS7B, CPNE6, CRACDL, CRH, CSN1S1, CTIF, CUL3, CYP2A7P1, CYP2U1, DALRD3, DELEC1, DIAPH3, DLGAP2, DOCK5, DOCK9, DRD3, DRICH1, DTNB, EDA, EDDM3A, EEF1A1, ENOX2, ERCC2, FAABTP, FAM13C,
FAM204A, FAM76A, FBXL18, FBXW10B, FGF8, FHL5, FLJ11292, FRK, FZR1, GABRA4, GAD2, GCM1, GFOD1, GJA5, GLP2R, GLRA1, GLUD2, GNGT1, GP6, GPR107, GPR75, GPX5, GRIN2B, GRTP1, GTPBP10,
GUCA1B, H2BC15, H3-4, H4C7, HBS1L, HCN2, HCN4, HCRTR1, HEXA-AS1, HIF3A, HNF4A, HNF4G, HOMER2, HOOK2, HOXD9, HRH4, HTR4, ICA1, ID2B, IFNA6, IFT54, IL17A, IL21, IL4, INPP4A,
INSIG1, INSRR, INTS15, IQCE, IRGC, KCNJ13, KCNK1, KCNK13, KLF8, KNL1, KRT18, KRT35, LOC100093698, LOC100129648, LOC100130741, LOC51145, LOC646934, LOC729164, LRTM1, LY6G6E, MAGEB3, MAGEB4, MAGIX, MAP1A, MAPK4,
MBL1P, MCF2, MED12, MED14, MLL4, MROH9, MRPS14, MSH4, MTMR10, MTNR1B, MTRF1L, MYF5, NAG18, NCLN, NDUFAF7, NOP14-AS1, NOX3, NPHP1, NR2E3, NRDE2, NRF1, NRIP2, NSDHL, NUDT7, OMP,
ONECUT1, ONECUT2, OPN1SW, OPRM1, OR2J2, OR5I1, OR7A10, PAFAH2, PAPPA2, PAX1, PBOV1, PCDH11X, PCDHA2, PCDHB17P, PDE10A, PDE12, PDE6C, PFDN6, PHF24, PHYHIP, PIK3R4, PKD2L2, PKLR, PKP4, PMS2P4,
PNKP, POU3F4, POU6F1, PPBPP2, PPEF2, PPP4R3B, PPY2P, PRDM13, PREPL, PRKAG2, PRO2964, PSMD5, PYCR1, RAD51, RAD54L2, RADX, RAPSN, RAVER2, RBM48, RBMY2FP, RBP3, RECQL5, RGS11, RORB, RPGR,
RPL19, RPL3, RPL7, RPL7A, RPS10, RPS15, RPS18, RPS23, RPS28, RPS2P45, RREB1, RRS1, RS1, S1PR2, SCAND2P, SCN2B, SELL, SENP6, SETD2, SLC25A42, SLC28A2, SLC48A1, SLC6A2, SMAD5-AS1, SMG7-AS1,
SMIM8, SNCG, SNRNP200, SNX1, SOX1, SPO11, SRC, SSTR1, SUV39H1, SYDE1, SYF2, TACR1, TAS2R13, TBC1D1, TECTA, TFE3, TMEM115, TMEM62, TRIM3, TRMT44, TRPC3, TRPC5, TRPM3, TTC21B, TTI2,
TUBA1B, UBXN1, UNC5C, USP49, VHL, VN1R1, WDR33, WDR5B, WRNIP1, XCR1, YY2, ZFP2, ZIC4, ZNF142, ZNF157, ZNF174, ZNF205-AS1, ZNF221, ZNF234, ZNF3, ZNF355P, ZNF460, ZNF576, ZNF613, ZNF710

Down-regulated or lower (300):
FLRT1 CRYGA TRIP11 CINP TNR SH3BP2 GPR32 EDEM1 IPO9 GPATCH4 KRTAP5-9 NUP85 GCKR CCL16 RABEP2 PAXBP1 ARMCX4 GTPBP8 KCNJ9 CHST8 LOC441601 LRFN3 ARHGAP28 SLC66A1 SLC67A1-AS
HEMK2 CD44 RLBP1 RRN3P1 MSI1 CEACAM3 CREB3 MRPS12 GLYR1 AP4S1 ATF7 LAP3 SLC20A2 ACTR5 ACSM5 IKZF4 GNB3 INTS7 SLC11A1 SIVA1 RHOT2 KCNE1 RHBDF2 PRSS53 MC3R
NUP88 CHRNA10 FBXO38 SLC25A22 FBXL8 PLEKHH3 SRPK1 SSTR5 CROCCP3 NRP2 METTL16 LILRA3 DCTD RUNX2 WASHC4 DEF6 CYTH4 KRT85 TTC38 FBXO42 GAB1 CTSD CCDC57 JMJD6 CLDN9
RUNX1-IT1 TTC4 DLGAP1 ZBTB7B OCLM HMOX2 SARS1 OR1F2P GOLT1B PRKAB2 HEYL RGP1 PRKCG SLC49A3 KCNQ3 PLEKHA5 CHM KLRG1 LILRA1 ZNF688 RRP1 MOGAT2 GJA8 KDM4C GABRR2
H4C2 ACKR5 CCZ1 FSCN3 FRS2 ABCD4 CEP41 GAS8-AS1 RFX3 GPR135 TCEA2 UBIAD1 MIA3 GJA9 SYT12 NPC1 PRDM11 FLJ11710 SIGLEC7 LMF2 APBA1 SLC19A4P LMX1B STAT2 TCP10L3
OPRL1 WNT6 ZNF771 IMPG2 GFRA3 WDR55 BNC1 CCDC82 DND1 FOXE3 ETV3 LINC01565 KCNIP1 BLTP1 ETV6 BRME1 TRBC2 PEX16 TRADD PLEKHM1 PHF2 KLHL20 RSU1 LRRC3 EPB41L4A
ALK ZKSCAN3 ERICH1 PAK4 ALKBH1 GRIP2 IRF7 ADARB2 TRIM25 MPPED1 HEATR6 SLC30A4 JUN DHODH KRT37 MAST2 STAP2 MTOR PIK3C3 DHX58 N4BP3 THRB FOXC2 TYMS NF1
JAK3 OGFR POU3F1 RPA1 EPO MASP2 GNL3LP1 TRPV5 GPR173 LOC145678 GOLGA8G PCDHB6 STK38 TBX1 KCNA6 SLC9A7 MS4A5 KAT6A DOK3 SPAM1 GPR25 H1-1 GLMN MOSPD3 LUZP4
GNAT1 DISC1 ATP8B2 SLC1A7 PYGO1 SPSB3 RIC8A OTOR PCMT1 SFRP5 FCN2 RAN SLC12A9 ADRB3 RSPH6A CABP5 FAM149B1 MLH3 EFCAB14 CACNA1E CIITA TRBV10-2 CCDC186 HRH3 CA5A
SIRT4 ITPK1 OGA CETN3 SYNGR4 ETV7 NKX2-8 CNTLN KCNA2 HAND2 TRMU TMEM94 MDC1 ZNF280A CYRIB AKT2 CCDC71 ECE2 ADPGK PATZ1 POU2F2 EPM2A MYD88 CLCN1 GTF2E2
ELOVL6 REST SIRT5 RHO OR10H2 MYCNOS F11 PRMT2 LOC730227 RAC3 FGF3 BMP10 RUNX1 STX2 ZMYM6 YIPF6 OTUD7B ZNF79 STARD7 ZKSCAN8 GART TMEM161A TRPM6 MON2 SCNN1D
OR1A2 POLR2A DNAH2 GRM4 TP53TG5 USP6 C13ORF41 CCIN BRD7P3 NAGLU TXNDC9 SHPK PLCB2 SLC17A9 FZD8 TULP1 SLC7A5 ABCC9 NSD3 PPWD1 SGCA PTPN1 CD300A SLITRK2 KRT3

Gene set: GAK knockdown 96h HCC515
